Organism: Homo sapiens
Source: Harmonizome dataset Carcinogenome Chemical Perturbation Carcinogenicity Signatures
Set type: small molecule perturbation
Association: gene-small molecule perturbation associations by differential expression of gene following small molecule perturbation
Measurement: gene expression by L1000 assay

Increased expression (21):
PPARG UGDH CCL2 AGR2 DNMT1 MNAT1 IKZF1 RAB21 BAD P4HTM ST6GALNAC2 NGRN IFT57 SAP30L CTNNAL1 CTBP2 EVI2B CNPY3 CAMK1 LAMA5 SMU1

Decreased expression (17):
- DIPK1A (divergent protein kinase domain 1A)
- NPDC1 (neural proliferation, differentiation and control 1)
- PCNA (proliferating cell nuclear antigen)
- DNAJA3 (DnaJ heat shock protein family (Hsp40) member A3)
- ARPP19 (cAMP regulated phosphoprotein 19)
- PPIC (peptidylprolyl isomerase C)
- ETFB (electron transfer flavoprotein subunit beta)
- ESF1 (ESF1 nucleolar pre-rRNA processing protein)
- SPRED2 (sprouty related EVH1 domain containing 2)
- CPEB1 (cytoplasmic polyadenylation element binding protein 1)
- ARHGEF2 (Rho/Rac guanine nucleotide exchange factor 2)
- PAM16 (presequence translocase associated motor 16)
- KCNE4 (potassium voltage-gated channel subfamily E regulatory subunit 4)
- E2F6 (E2F transcription factor 6)
- PDGFRB (platelet derived growth factor receptor beta)
- RAI14 (retinoic acid induced 14)
- CLIP3 (CAP-Gly domain containing linker protein 3)

Gene set: CRCGN017_MCF10A.TP53.M_24H:I19
tributyl phosphate 99.96 um perturbation at 24 h in MCF10A.TP53.M (Carcinogenome)
